# CPC002 HA1E 24H-h-9 dihydrochloride-10.0

Organism: Homo sapiens
Source: Enrichr library LINCS L1000 Chem Pert
Set type: genes differentially expressed after treatment with a drug or compound
Resource: https://clue.io/

Up-regulated or higher (96):
TAF6 ASPN IL16 ZNF10 DCAF11 ST6GAL1 BTG1 SNAP25 CENPN SMPD1 MSX1 RPAIN NRG1 HUNK HUS1 PAH NR0B1 PRG4 NR0B2 WSB1 PRPSAP2 ALOX5AP LGR4 ASAH1 PSRC1
PGAM1 IL1R1 IGHMBP2 RBKS PRR16 MCTP1 PSG3 ELN ITGA7 MYCBP DRD1 ZWINT NPM1 IDUA ADRA1A IFT74 AMPH USP15 MMP11 ACSF2 CDC14B IQCK P2RY2 KBTBD11 RBCK1
LYST TANK IDH2 TGM1 LMX1B DEFB1 AGL IDH3A CCND2 EXT1 SPICE1 ITPR1 CCDC30 SNX11 SYDE1 PCSK2 CDK18 SASH3 TGFBR2 YWHAE ZCCHC24 NPR1 HLA-DRA MPP3 CLIP1
TAF1A TAF4 MAT2A FAM182B NHLRC2 ZNF33B RAD50 ODR4 NRIP3 PAIP1 ALG8 PLEKHH3 PHKA1 AKAP13 UBR5 NPAS2 YRDC MLEC APMAP TAPBPL CUL9

Down-regulated or lower (23):
- ADH5 (alcohol dehydrogenase 5 (class III), chi polypeptide)
- ALDH18A1 (aldehyde dehydrogenase 18 family member A1)
- ATP5PD (ATP synthase peripheral stalk subunit d)
- BCR (BCR activator of RhoGEF and GTPase)
- BEX4 (brain expressed X-linked 4)
- CAPRIN2 (caprin family member 2)
- CEP72 (centrosomal protein 72)
- CLDN7 (claudin 7)
- CRYZ (crystallin zeta)
- CYTL1 (cytokine like 1)
- DEPDC5 (DEP domain containing 5, GATOR1 subcomplex subunit)
- DNASE2 (deoxyribonuclease 2, lysosomal)
- EHD1 (EH domain containing 1)
- GAPDH (glyceraldehyde-3-phosphate dehydrogenase)
- GH1 (growth hormone 1)
- GULP1 (GULP PTB domain containing engulfment adaptor 1)
- ILK (integrin linked kinase)
- KLHL21 (kelch like family member 21)
- PPAN (peter pan homolog)
- PTPN1 (protein tyrosine phosphatase non-receptor type 1)
- REX1BD (required for excision 1-B domain containing)
- VPS26C (VPS26 endosomal protein sorting factor C)
- YJU2 (YJU2 splicing factor homolog)
